CRCGN016_MCF10A.WT.HP_24H:C05
Homo sapiens, Harmonizome dataset Carcinogenome Chemical Perturbation Carcinogenicity Signatures

indirubin 33.33 um perturbation at 24 h in MCF10A.WT.HP (Carcinogenome)

Set type: small molecule perturbation
Association: gene-small molecule perturbation associations by differential expression of gene following small molecule perturbation
Measurement: gene expression by L1000 assay

Increased expression (39):
INTS3, HMOX1, SPAG4, TBX2, PRKCD, SNCA, AGR2, SIRT3, MAP1S, FBXO17, IL1B, PSMD10, RIC8A, CHMP1A, TIPARP, PTGS2, TIMM22, HRAS, CFAP298, PIH1D1, CGRRF1, MRPL30, HOXC4, RPN1, ATP8B1,
TIMM17B, CFAP69, CAPN1, TAOK1, WDR19, CCDC85B, TPD52L2, PCOLCE, SIGIRR, ULBP2, ATP6V0B, CCL13, RASSF7, HOXA3

Decreased expression (38):
- DNAJA3 (DnaJ heat shock protein family (Hsp40) member A3)
- LYPLA1 (lysophospholipase 1)
- G3BP1 (G3BP stress granule assembly factor 1)
- NRIP1 (nuclear receptor interacting protein 1)
- CDKN1B (cyclin dependent kinase inhibitor 1B)
- TLK2 (tousled like kinase 2)
- MACF1 (microtubule actin crosslinking factor 1)
- HTN1 (histatin 1)
- DUSP6 (dual specificity phosphatase 6)
- TCTA (T cell leukemia translocation altered)
- EGLN1 (egl-9 family hypoxia inducible factor 1)
- AQP5 (aquaporin 5)
- LYPLA1-TCEA1 (LYPLA1-TCEA1 readthrough)
- CASC3 (CASC3 exon junction complex subunit)
- ANKRD10 (ankyrin repeat domain 10)
- DEFA3 (defensin alpha 3)
- TSTD2 (thiosulfate sulfurtransferase like domain containing 2)
- PRRC1 (proline rich coiled-coil 1)
- PIK3C2B (phosphatidylinositol-4-phosphate 3-kinase catalytic subunit type 2 beta)
- ELP3 (elongator acetyltransferase complex subunit 3)
- SUN2 (Sad1 and UNC84 domain containing 2)
- MCCC2 (methylcrotonyl-CoA carboxylase subunit 2)
- TOPBP1 (DNA topoisomerase II binding protein 1)
- PRKCH (protein kinase C eta)
- CDK20 (cyclin dependent kinase 20)
- PHLPP1 (PH domain and leucine rich repeat protein phosphatase 1)
- MBNL3 (muscleblind like splicing regulator 3)
- HTN3 (histatin 3)
- PRKAB2 (protein kinase AMP-activated non-catalytic subunit beta 2)
- TRAP1 (TNF receptor associated protein 1)
- KDM3A (lysine demethylase 3A)
- CALML5 (calmodulin like 5)
- KCNJ12 (potassium inwardly rectifying channel subfamily J member 12)
- CITED1 (Cbp/p300 interacting transactivator with ED-rich tail 1)
- PJA2 (praja ring finger ubiquitin ligase 2)
- AK4 (adenylate kinase 4)
- GOLGA7 (golgin A7)
- MFSD6 (major facilitator superfamily domain containing 6)
